Down-regulated Genes In R6/2 LNA-CTG Vs WT LNA-SCB Mice GSE85126
Homo sapiens, Enrichr library HDSigDB Human 2021

Study: GSE85126
Set type: gene signatures collected for Huntington's disease research
Resource: https://www.hdinhd.org/

Genes (404):
ABCC8, ABI3BP, ACKR2, ACP5, ACTN2, ACVR1C, ACVRL1, ADAM8, ADCY5, ADCY9, ADD2, ADGRG3, ADORA2A, ADRA2C, AFF3, AGFG2, AGT, AHNAK2, AJAP1, AKT3, ALDH1A1, AMHR2, ANKK1, ANKRD35, ANO3,
AOC1, AP1S1, ARG2, ARHGAP17, ARHGEF39, ARID3B, ARPP21, ATF6, ATP2B1, ATP2B2, ATP6V1C2, B3GNT2, BAIAP2, BCR, BST1, C1QTNF12, CA11, CA2, CABP1, CACNB2, CAMK1G, CAMK2A, CAMK2B, CAMK2N1, CAMK4,
CAMKK1, CAMKK2, CCL25, CCM2, CD4, CDH4, CFP, CHAT, CHGB, CHI3L1, CHN1, CHRDL2, CHRFAM7A, CHRNA7, CISH, CLDN11, CLEC6A, CNR1, COA5, COCH, COX6A2, CPNE2, CPNE5, CPNE9, CRABP2,
CRACDL, CREBBP, CRH, CRLF1, CROCC, CTXN1, CXADR, CYLD, CYP2A13, CYP2A6, CYP2A7, CYRIA, DCLK1, DCLK3, DDIT4L, DDN, DEPTOR, DGAT2L6, DLGAP2, DMKN, DOK3, DRD1, DRD2, DRD4, DUSP1,
DUSP13B, DUSP14, DYSF, ECM1, EFHD1, ELAPOR1, ELMOD1, ENDOU, EPHA10, ETNPPL, F7, FAM110D, FAM163B, FAM240A, FAM78A, FBLN5, FBXL16, FCGR3A, FCGR3B, FGF3, FLRT3, FNDC9, FOXP1, FRRS1L, FST,
GABRD, GADD45B, GAL, GDF1, GDF15, GDPD5, GIPC2, GIT2, GNAL, GNB5, GPD1, GPR12, GPR137B, GPR26, GPR52, GPR6, GPR83, GPR88, GPRIN3, GPX6, GREM1, GRIFIN, GRIN2A, GRIN3B, GRM4,
GRPR, GSG1L, HBEGF, HLF, HOMER1, HPCA, HRAS, HRH3, HRK, HS3ST4, HTR2A, HTR2B, HTR4, IER5L, IFITM10, IGFBP6, IL17RC, IL33, INF2, INHBA, INKA2, INPP5J, ITGA11, ITGA9, ITPKA,
ITPR1, JCAD, JSRP1, KALRN, KASH5, KAZN, KCNAB3, KCNC1, KCNH3, KCNH4, KCNJ14, KCNQ3, KCNS2, KCNT1, KCTD17, KDM4B, KIAA0319, KIAA1217, KLF16, KLF2, KLK8, KRT10, KRT9, LAS1L, LCAT,
LINGO3, LIPA, LRRC10B, LRRK2, LRRTM1, LYNX1, LYNX1-SLURP2, LYPD6B, MAS1, MDH2, MEI1, MGST2, MMP27, MNMIP1, MOBP, MOCOS, MUSK, MXD1, MYBPC3, MYH7B, MYO5B, MYT1L, N4BP3, NEFH, NETO2,
NEU2, NGEF, NGFR, NOXRED1, NPAS1, NPAS2, NPTX2, NRGN, NRN1L, NRTN, NUPR1, ODF4, OLFM1, OR51F1, P3H1, PARD3, PCP4, PCSK2, PDE10A, PDE1B, PDE7B, PDP1, PDZD2, PENK, PER1,
PF4, PF4V1, PFKP, PGAM2, PHACTR1, PHEX, PIF1, PITPNM2, PITPNM3, PLAT, PLCB1, PLEKHG4, PLEKHG5, PLK5, PLXDC1, PPP1R16B, PPP1R1A, PPP1R1B, PPP1R9A, PPP3CA, PPP4R4, PPP6R1, PRADC1, PRAM1, PRIMA1,
PRRT3, PTHLH, PTPN5, PTPN7, PTPRVP, PVALB, PWWP2B, PWWP3A, PXDN, RAB37, RAPGEFL1, RARRES1, RASD2, RASGEF1A, RASGRP1, RASL10A, RBFOX1, RBP4, REM2, RETN, RGS11, RGS14, RGS4, RGS7BP, RGS8,
RGS9, RHOBTB2, RIN1, RNF166, RNF207, RRAGD, RSPO1, RYR1, SACK1E, SBSN, SCGB3A1, SCN11A, SCN4B, SCUBE3, SEC14L1, SEC14L3, SECISBP2, SEMA4A, SEMA7A, SEPTIN5, SERPIND1, SERPINE1, SEZ6, SH2D5, SHANK3,
SHISA7, SIGLEC1, SIGLEC24P, SIGLECL1, SLC18A3, SLC1A2, SLC1A5, SLC24A2, SLC24A4, SLC35F3, SLC38A8, SLC4A11, SLC4A4, SLC5A11, SLC8A2, SLC9A5, SLIT3, SMARCA1, SOCS2, SOHLH1, SPATA21, SPRR1A, SPRR1B, ST8SIA3, STAB2,
STAC2, STARD10, STK32A, STRA6LP, SUMO2, SUMO3, SUPT20H, SYNDIG1L, SYNE1, SYT2, TAMALIN, TCAP, TDRP, TESC, TGFBR2, TGM2, THBS3, THBS4, THSD7A, TLE2, TLE6, TMEM116, TMEM121B, TMOD1, TMPRSS6,
TMPRSS9, TNFRSF25, TNFRSF4, TOB1, TP63, TPM2, TRAIP, TRANK1, TRH, TRIB1, TRIB3, TRPC6, TSBP1, TSPAN2, UPB1, URAHP, VDR, VRK1, VWA1, WFIKKN1, WFS1, WNK4, WNT8B, ZDBF2, ZFPM1,
ZFYVE28, ZMAT4, ZNF180, ZP1
